BRD-K30964167
Homo sapiens, Harmonizome dataset LINCS L1000 CMAP Chemical Perturbation Consensus Signatures

Set type: small molecule perturbation
Association: gene-small molecule associations by differential expression of gene following small molecule perturbation
Measurement: gene expression by L1000 assay

Increased expression (273):
MRPL12, FAM76A, MMP27, NME1, LINC00652, TSPAN9, OGFOD3, GRM6, WSB1, NPY6RP, HEMK2, RHBG, TSPAN5, EN2, CENPX, CSN3, MPG, ASPSCR1, CBX8, LGALS13, CACNB4, OXLD1, LGALS1, ARPC1B, ZBTB44,
PPP4C, SLC25A6, ZP2, PROCR, GPS1, TECTA, MAB21L1, IFT46, F2R, ZNF702P, TFDP3, DIPK2B, IKZF2, CA1, F2RL3, MRPS15, RUSF1, WSCD2, PLA2G4C, FAM86C1P, IFNA4, GNG13, CHD2, SNRPN, GRM1,
ZFP2, CACNB2, FOXI1, MID2, PRKG1, GABRA6, HGS, IGFBP7, TRIM31, MAGOHB, DTYMK, TCP10L, GABRA1, PTK7, ACKR4, CCDC30, SLC2A4RG, KCNJ3, EMID1, NME6, INPP5B, ECI1, GRM4, SP100, KRT31,
ZFP30, TRADD, TEX13B, PDCD6, TMEM204, ARSJ, PHC3, HPSE2, HFE, F2RL2, LIMS3, TMEM63A, ASIC1, EFR3B, LATS1, ATF6B, EGLN3, PSG1, HEMK1, RAB40B, PGLS, ZNF226, ZNHIT1, MRPL9, GYPC,
CTDSPL, PSD3, PGLYRP4, BICDL1, KDM5D, PXMP2, OGDH, PYCR1, MRTO4, ADGRE2, DCHS2, IFT22, NRN1, TNFRSF8, SLC35F6, NABP2, PYCARD, KIF25, COPS6, ABI3BP, MCRS1, NELFB, OGG1, RAB31, NTAQ1,
KLHL29, SLC25A30, OLA1, ICAM2, CUL5, TMEM120B, GNG10, KIRREL1, QTGAL, FPGT, ARL6IP4, CCR8, TNS2, SNRPE, PSD4, ACVRL1, ARFGAP3, SPTB, CROCCP3, RHOC, THAP4, STAMBP, TAS2R4, CD34, BCS1L,
BCKDK, ABHD17A, CDKL3, TRIM9, SCN10A, GABRD, MPST, FAABTP, TAS2R13, FRMPD4, TRMU, SGCE, TIPRL, CTSC, SNRPF, PKD1L1-AS1, ZNF221, GPR15, GLB1L, RPS25, CEP70, KCNC3, TRMT112, BCL7C, HTR1A,
EYA1, NXT1, SH2D3C, HSPBP1, NBEA, MSTN, MRPL58, SCIN, H2AC13, ZFHX4, TRPC3, AK5, RSRC1, ADGRA2, CNTFR, SDC1, UCKL1, CYP2U1, SLC25A11, P3H4, LPAR1, APRT, OPRPN, AASDHPPT, GATB,
TAS2R14, DNAH2, TWIST1, CTDSP1, MRPS16, NEK11, GDF10, BOLA1, KRABD4, PTK6, ARL6IP5, CTNNB1, RPS6KA4, MLH3, PSMB6, CPNE1, NDUFA9, TANC2, GALNT7, C1orf105, TRMT13, RMND1, SIRT4, TMEM223, ADGRL3,
BAALC, TMEM106B, NEUROD4, AAK1, DYNC2I1, TYMS, ITPR1, MC2R, CXCR4, SUMO4, ARMC9, HAUS7, ATF7, RWDD2B, KRIT1, CAPZB, ZMAT5, NIPSNAP3B, GRIN2C, ATP5MC2, SRI, COX11, MTCL2, GNL3L, CST8,
SLC12A7, FAM114A1, CETN3, PRMT1, VPS53, DYM, CNGB3, MRPS34, CNR2, SNX17, METTL8, TMX1, ARHGAP21, SUB1, ZNF345, ELP4, LY6E, THG1L, LACTB2, LAMA4, NDUFC1, ORAI2, NPY2R

Decreased expression (267):
AARS1, ZNF106, USP6NL, IQGAP1, SLC9A6, RPS23, DDX24, HECA, FAM168B, MYL7, PAIP2B, CES1, KDM2A, SSH1, QRICH1, C9orf78, CDC37L1, RNF8, ATF7IP2, ZBTB39, GPR107, FOXO1, UNC119B, CNOT1, PITRM1,
CTRL, RNF38, PRKAR2A, RPL21, AFG2B, RPS10, SEC63, RPL41, NEO1, KIAA0232, STK38, LRP8, EEIG1, TMEM164, CDK12, TRAPPC10, SRPRA, PRDX6, C6orf47, EFNA1, ACVR1B, MAD2L1BP, R3HDM1, RPS18, THADA,
TPR, ZDHHC7, RPL7A, AGO2, GCC1, CEP55, TRPM4, BAHD1, CYB5R2, SLC6A16, PRDM4, TATDN2, LCP1, RASAL2, HIVEP1, ELOA, AHCTF1, MDC1, RTF1, COBLL1, EIF4EBP2, CENPO, TRIM26, CENPC, TULP4,
ORC1, PPP1R1A, SYNE2, IK, PLAGL2, HSP90AB1, GYG2, MBTPS1, MTM1, OSBP, PDIA5, CPAP, KLKB1, FOXJ2, PIK3R4, SLC7A8, GREB1, KLHL18, CAB39, FASLG, APC, TAP1, GRB10, XRCC6, GTF3C4,
TSPYL4, CRY2, CPA1, WDR37, TRIM33, RXRA, TTLL5, PBX2P1, RAPGEFL1, GPATCH8, BCL2L2, CDK5R1, ZC3H13, BTAF1, NIN, PBRM1, KLK12, ADAR, ZFC3H1, HERC1, CASC3, SOX2, B4GALT4, BRPF1, HLA-E,
MSL3, ZC3H14, TMEM127, MAPRE1, TYRO3, POLR2B, CTSZ, HAND2, CYTH1, CDV3, PDXDC1, LCOR, ARHGAP19, CAMSAP1, SOX3, LUC7L2, SRPK1, IGFALS, PSME4, RRP1B, USP9X, TNPO2, MTCH1, CRISPLD2, ZBED4,
LIMS2, SLC35D1, TMPRSS11E, ZBTB5, MAP2K1, PABPC4, BACH2, GAB2, NRDC, MTOR, MTMR4, TRIM27, YY1AP1, CHD7, HEXIM1, PTPRS, MTMR3, GNE, ZNF574, SYT5, PRKX, SRP14, CELP, TRIM24, DDX27,
ING1, TSPYL1, ADI1, AASS, RAPGEF2, ATAT1, SCN2B, ARFGEF1, PEBP1, ISOC1, HSPB8, SMARCC1, ARID3A, CDC25A, MYO1D, RBM15, HOXB13, ARK2N, GALNT3, YTHDC1, RPS24, MIEF1, TADA2A, RAB22A, YOD1,
KLK11, KHDC4, CRELD2, HLA-B, POGK, RALGPS1, CLCN6, PLAG1, ENPP2, F11R, INS, HAUS6, SLC18A2, NT5C2, UPF2, RFC1, RCOR1, LAMP1, CLCN1, MYL10, PTPRN, BCL2L11, MS4A2, NPTXR, BLM,
SF3B3, SECISBP2L, CDC5L, NTRK1, RESF1, RPL4, ITPKB, NFKBIL1, ACP3, NAP1L3, MAST3, EML1, OR7A10, AGTPBP1, BRD7P3, FBXW11, BICRAL, ID4, RERE, MKI67, QKI, TUT7, CYRIA, TDP1, TET3,
DYRK1A, TCF15, DPYSL3, IQCB1, KIF23, DUSP3, PLAA, KIF20B, CLDN6, MAP4K4, ZFAND5, UBAP1, ZNF672, SYNRG, SLC18A3, ACBD3, DST
